Organism: Homo sapiens
Source: Enrichr library LINCS L1000 Chem Pert
Set type: genes differentially expressed after treatment with a drug or compound
Resource: https://clue.io/

Up-regulated or higher (40):
WARS1, HLA-DQA1, HAPLN1, SEL1L3, CKB, LITAF, SELENOW, ISYNA1, CIB2, UFD1, TIMP3, ST6GALNAC2, EIF2S3, PLS3, PDCD4, PSPH, RARRES1, ASNS, FBLN1, RASGRP3, IFITM1, TGFBI, PRAME, TWF1, COL9A3,
ABCC3, TRAF5, GALNT12, NTS, IGFBP2, MRPL40, SLC16A1, IGFBP5, BLNK, FGFR4, PKIA, CD52, RUBCNL, ASPN, IGHM

Down-regulated or lower (123):
- BMP4 (bone morphogenetic protein 4)
- BTG1 (BTG anti-proliferation factor 1)
- MAFF (MAF bZIP transcription factor F)
- GADD45B (growth arrest and DNA damage inducible beta)
- HMGCS1 (3-hydroxy-3-methylglutaryl-CoA synthase 1)
- CITED2 (Cbp/p300 interacting transactivator with ED-rich tail 2)
- SERPINB2 (serpin family B member 2)
- IER2 (immediate early response 2)
- KRT19 (keratin 19)
- ZFP36L1 (ZFP36 like 1 zinc finger CCCH-type)
- DUSP6 (dual specificity phosphatase 6)
- CDC42EP3 (CDC42 effector protein 3)
- SCGB2A2 (secretoglobin family 2A member 2)
- WEE1 (WEE1 G2 checkpoint kinase)
- MYC (MYC proto-oncogene, bHLH transcription factor)
- PCNA (proliferating cell nuclear antigen)
- NUP62 (nucleoporin 62)
- TBP (TATA-box binding protein)
- NOP56 (NOP56 ribonucleoprotein)
- SMAD7 (SMAD family member 7)
- RPL37A (ribosomal protein L37a)
- CEBPB (CCAAT enhancer binding protein beta)
- MED17 (mediator complex subunit 17)
- HNRNPD (heterogeneous nuclear ribonucleoprotein D)
- HBEGF (heparin binding EGF like growth factor)
- CCNF (cyclin F)
- S100A12 (S100 calcium binding protein A12)
- MIR22HG (MIR22 host gene)
- LMNA (lamin A/C)
- HMOX1 (heme oxygenase 1)
- KLF6 (KLF transcription factor 6)
- INSR (insulin receptor)
- RIN2 (Ras and Rab interactor 2)
- TIPARP (TCDD inducible poly(ADP-ribose) polymerase)
- MAT2A (methionine adenosyltransferase 2A)
- YTHDF1 (YTH N6-methyladenosine RNA binding protein F1)
- SCAF4 (SR-related CTD associated factor 4)
- MAFB (MAF bZIP transcription factor B)
- DNAJB1 (DnaJ heat shock protein family (Hsp40) member B1)
- DST (dystonin)
- NXT1 (nuclear transport factor 2 like export factor 1)
- ADO (2-aminoethanethiol dioxygenase)
- NRG1 (neuregulin 1)
- LDLR (low density lipoprotein receptor)
- DDX42 (DEAD-box helicase 42)
- CDC25A (cell division cycle 25A)
- IER3 (immediate early response 3)
- SLC30A1 (solute carrier family 30 member 1)
- CHST15 (carbohydrate sulfotransferase 15)
- BAG5 (BAG cochaperone 5)
- SGK1 (serum/glucocorticoid regulated kinase 1)
- FOSL2 (FOS like 2, AP-1 transcription factor subunit)
- EPHA2 (EPH receptor A2)
- COA1 (cytochrome c oxidase assembly factor 1)
- DDIT4 (DNA damage inducible transcript 4)
- NET1 (neuroepithelial cell transforming 1)
- ETS2 (ETS proto-oncogene 2, transcription factor)
- DEFB1 (defensin beta 1)
- CXCL14 (C-X-C motif chemokine ligand 14)
- RAE1 (ribonucleic acid export 1)
- FZD7 (frizzled class receptor 7)
- TFAP2C (transcription factor AP-2 gamma)
- PPP1R15A (protein phosphatase 1 regulatory subunit 15A)
- PTGER4 (prostaglandin E receptor 4)
- WDR43 (WD repeat domain 43)
- DUSP10 (dual specificity phosphatase 10)
- SUV39H1 (SUV39H1 histone lysine methyltransferase)
- SLC5A3 (solute carrier family 5 member 3)
- NFIL3 (nuclear factor, interleukin 3 regulated)
- ZFP36L2 (ZFP36 like 2 zinc finger CCCH-type)
- CELF2 (CUGBP Elav-like family member 2)
- FOSL1 (FOS like 1, AP-1 transcription factor subunit)
- N4BP2L2 (NEDD4 binding protein 2 like 2)
- CYP1B1 (cytochrome P450 family 1 subfamily B member 1)
- DUSP5 (dual specificity phosphatase 5)
- BMP2 (bone morphogenetic protein 2)
- PLK2 (polo like kinase 2)
- HEXIM1 (HEXIM P-TEFb complex subunit 1)
- EIF5 (eukaryotic translation initiation factor 5)
- ARID4B (AT-rich interaction domain 4B)
- CHERP (calcium homeostasis endoplasmic reticulum protein)
- AURKA (aurora kinase A)
- DUSP4 (dual specificity phosphatase 4)
- MCL1 (MCL1 apoptosis regulator, BCL2 family member)
- TFF3 (trefoil factor 3)
- RNF138 (ring finger protein 138)
- DUSP1 (dual specificity phosphatase 1)
- SFN (stratifin)
- KRT7 (keratin 7)
- RHOB (ras homolog family member B)
- SIK1 (salt inducible kinase 1)
- FUT4 (fucosyltransferase 4)
- KLF4 (KLF transcription factor 4)
- STX3 (syntaxin 3)
- TSC22D2 (TSC22 domain family member 2)
- GDF15 (growth differentiation factor 15)
- TACSTD2 (tumor associated calcium signal transducer 2)
- EIF4A1 (eukaryotic translation initiation factor 4A1)
- THBS1 (thrombospondin 1)
- PHLDA1 (pleckstrin homology like domain family A member 1)
- KRT6B (keratin 6B)
- SDC4 (syndecan 4)
- NFKBIA (NFKB inhibitor alpha)
- GEMIN4 (gem nuclear organelle associated protein 4)
- IRS2 (insulin receptor substrate 2)
- FOXO3 (forkhead box O3)
- UGCG (UDP-glucose ceramide glucosyltransferase)
- ADRB2 (adrenoceptor beta 2)
- DEFA4 (defensin alpha 4)
- TCF7L2 (transcription factor 7 like 2)
- LTF (lactotransferrin)
- F2RL1 (F2R like trypsin receptor 1)
- CDCA4 (cell division cycle associated 4)
- IER5 (immediate early response 5)
- TACC2 (transforming acidic coiled-coil containing protein 2)
- ZCCHC2 (zinc finger CCHC-type containing 2)
- DDX3Y (DEAD-box helicase 3 Y-linked)
- RBM15 (RNA binding motif protein 15)
- SPRY2 (sprouty RTK signaling antagonist 2)
- AHR (aryl hydrocarbon receptor)
- MRPS30 (mitochondrial ribosomal protein S30)
- RPL17 (ribosomal protein L17)
- FOXJ3 (forkhead box J3)

Gene set: LJP005 MDAMB231 3H-CGP-60474-10
